# Cytarabine (hydrochloride)_J82

Organism: Homo sapiens
Source: Harmonizome dataset Tahoe Therapeutics Tahoe 100M Perturbation Atlas
Set type: drug perturbation
Association: gene-drug perturbation associations by differential expression of gene following drug perturbation
Measurement: gene expression by RNA-seq

Cytarabine (hydrochloride) perturbation in J82 cell line (Tahoe Therapeutics)

Increased expression (100):
- TRIO (trio Rho guanine nucleotide exchange factor)
- NALF1 (NALCN channel auxiliary factor 1)
- FNDC3B (fibronectin type III domain containing 3B)
- EXT1 (exostosin glycosyltransferase 1)
- ATP13A3 (ATPase 13A3)
- PALM2AKAP2 (PALM2 and AKAP2 fusion)
- ZNF841 (zinc finger protein 841)
- DIAPH3 (diaphanous related formin 3)
- AKAP12 (A-kinase anchoring protein 12)
- ABCA1 (ATP binding cassette subfamily A member 1)
- KLF7 (KLF transcription factor 7)
- DST (dystonin)
- ATAD2 (ATPase family AAA domain containing 2)
- SDK1 (sidekick cell adhesion molecule 1)
- RAI14 (retinoic acid induced 14)
- COL5A1 (collagen type V alpha 1 chain)
- PHACTR1 (phosphatase and actin regulator 1)
- FLNB (filamin B)
- SDC4 (syndecan 4)
- AKT3 (AKT serine/threonine kinase 3)
- SLC12A8 (solute carrier family 12 member 8)
- B4GALT5 (beta-1,4-galactosyltransferase 5)
- NAV2 (neuron navigator 2)
- PICALM (phosphatidylinositol binding clathrin assembly protein)
- TMEM178B (transmembrane protein 178B)
- MICAL2 (microtubule associated monooxygenase, calponin and LIM domain containing 2)
- UBA6 (ubiquitin like modifier activating enzyme 6)
- HLA-C (major histocompatibility complex, class I, C)
- TGFB2 (transforming growth factor beta 2)
- GLIS3 (GLIS family zinc finger 3)
- TPM3 (tropomyosin 3)
- GBE1 (1,4-alpha-glucan branching enzyme 1)
- SPOCK1 (SPARC (osteonectin), cwcv and kazal like domains proteoglycan 1)
- SULF1 (sulfatase 1)
- ABL1 (ABL proto-oncogene 1, non-receptor tyrosine kinase)
- MYH9 (myosin heavy chain 9)
- SMAD3 (SMAD family member 3)
- PTPRJ (protein tyrosine phosphatase receptor type J)
- PTPN1 (protein tyrosine phosphatase non-receptor type 1)
- ZEB2 (zinc finger E-box binding homeobox 2)
- SPAG9 (sperm associated antigen 9)
- SEC61A1 (SEC61 translocon subunit alpha 1)
- CCDC14 (coiled-coil domain containing 14)
- ETS1 (ETS proto-oncogene 1, transcription factor)
- TRPC4 (transient receptor potential cation channel subfamily C member 4)
- NUP153 (nucleoporin 153)
- RBMS3 (RNA binding motif single stranded interacting protein 3)
- SOD2 (superoxide dismutase 2)
- ELL2 (elongation factor for RNA polymerase II 2)
- MACF1 (microtubule actin crosslinking factor 1)
- LPP (LIM domain containing preferred translocation partner in lipoma)
- POLA1 (DNA polymerase alpha 1, catalytic subunit)
- DENND5A (DENN domain containing 5A)
- BZW1 (basic leucine zipper and W2 domains 1)
- UAP1 (UDP-N-acetylglucosamine pyrophosphorylase 1)
- DLG1 (discs large MAGUK scaffold protein 1)
- SUCO (SUN domain containing ossification factor)
- SIPA1L3 (signal induced proliferation associated 1 like 3)
- COL7A1 (collagen type VII alpha 1 chain)
- COL4A2 (collagen type IV alpha 2 chain)
- LAMC1 (laminin subunit gamma 1)
- STK4 (serine/threonine kinase 4)
- ITCH (itchy E3 ubiquitin protein ligase)
- SAMD4A (sterile alpha motif domain containing 4A)
- EGFR (epidermal growth factor receptor)
- ANKRD36 (ankyrin repeat domain 36)
- RNF144B (ring finger protein 144B)
- CEP250 (centrosomal protein 250)
- COL5A2 (collagen type V alpha 2 chain)
- SETX (senataxin)
- SPTBN1 (spectrin beta, non-erythrocytic 1)
- FSTL1 (follistatin like 1)
- ANKRD10 (ankyrin repeat domain 10)
- MYL6 (myosin light chain 6)
- AGTPBP1 (ATP/GTP binding carboxypeptidase 1)
- MAML2 (mastermind like transcriptional coactivator 2)
- PIK3C2A (phosphatidylinositol-4-phosphate 3-kinase catalytic subunit type 2 alpha)
- ANO6 (anoctamin 6)
- ARFGEF2 (ARF guanine nucleotide exchange factor 2)
- RPS6KC1 (ribosomal protein S6 kinase C1)
- DNAJC3 (DnaJ heat shock protein family (Hsp40) member C3)
- RRM2 (ribonucleotide reductase regulatory subunit M2)
- VPS53 (VPS53 subunit of GARP complex)
- BCL2L1 (BCL2 like 1)
- HEG1 (heart development protein with EGF like domains 1)
- DRAM1 (DNA damage regulated autophagy modulator 1)
- YME1L1 (YME1 like 1 ATPase)
- STARD13 (StAR related lipid transfer domain containing 13)
- NAMPT (nicotinamide phosphoribosyltransferase)
- YEATS2 (YEATS domain containing 2)
- GRAMD2B (GRAM domain containing 2B)
- DSCAM (DS cell adhesion molecule)
- TMEM41B (transmembrane protein 41B)
- LIMCH1 (LIM and calponin homology domains 1)
- GOLGA2 (golgin A2)
- PIAS2 (protein inhibitor of activated STAT 2)
- FAF1 (Fas associated factor 1)
- CRIM1 (cysteine rich transmembrane BMP regulator 1)
- PRKDC (protein kinase, DNA-activated, catalytic subunit)
- MARCHF6 (membrane associated ring-CH-type finger 6)

Decreased expression (100):
- FTL (ferritin light chain)
- GAPDH (glyceraldehyde-3-phosphate dehydrogenase)
- MT2A (metallothionein 2A)
- SERPINE1 (serpin family E member 1)
- HLA-B (major histocompatibility complex, class I, B)
- TMSB10 (thymosin beta 10)
- MT1X (metallothionein 1X)
- RPS6 (ribosomal protein S6)
- NDRG1 (N-myc downstream regulated 1)
- B2M (beta-2-microglobulin)
- VIM (vimentin)
- FTH1 (ferritin heavy chain 1)
- DEK (DEK proto-oncogene)
- MARCKS (myristoylated alanine rich protein kinase C substrate)
- HSP90AA1 (heat shock protein 90 alpha family class A member 1)
- RPLP2 (ribosomal protein lateral stalk subunit P2)
- NUCKS1 (nuclear casein kinase and cyclin dependent kinase substrate 1)
- RPL35A (ribosomal protein L35a)
- PTMA (prothymosin alpha)
- S100A10 (S100 calcium binding protein A10)
- PKM (pyruvate kinase M1/2)
- ENO1 (enolase 1)
- PABPC1 (poly(A) binding protein cytoplasmic 1)
- TXNRD1 (thioredoxin reductase 1)
- YWHAB (tyrosine 3-monooxygenase/tryptophan 5-monooxygenase activation protein beta)
- TPT1 (tumor protein, translationally-controlled 1)
- POTEF (POTE ankyrin domain family member F)
- RPS8 (ribosomal protein S8)
- TOP2A (DNA topoisomerase II alpha)
- PFN1 (profilin 1)
- UBC (ubiquitin C)
- CENPF (centromere protein F)
- IFITM3 (interferon induced transmembrane protein 3)
- HSPA5 (heat shock protein family A (Hsp70) member 5)
- IFI6 (interferon alpha inducible protein 6)
- IGFBP3 (insulin like growth factor binding protein 3)
- PDIA3 (protein disulfide isomerase family A member 3)
- RPL23 (ribosomal protein L23)
- RPL12 (ribosomal protein L12)
- TUBB4B (tubulin beta 4B class IVb)
- RPS19 (ribosomal protein S19)
- FOSL1 (FOS like 1, AP-1 transcription factor subunit)
- HLA-A (major histocompatibility complex, class I, A)
- RPLP1 (ribosomal protein lateral stalk subunit P1)
- EIF1 (eukaryotic translation initiation factor 1)
- LDHA (lactate dehydrogenase A)
- TUBB (tubulin beta class I)
- ANXA2 (annexin A2)
- CALM1 (calmodulin 1)
- RPL8 (ribosomal protein L8)
- F3 (coagulation factor III, tissue factor)
- TPI1 (triosephosphate isomerase 1)
- RPS13 (ribosomal protein S13)
- HMGB1 (high mobility group box 1)
- CCND1 (cyclin D1)
- RPS23 (ribosomal protein S23)
- RPL32 (ribosomal protein L32)
- ARL6IP1 (ARL6 interacting reticulophagy regulator 1)
- RPL19 (ribosomal protein L19)
- SQSTM1 (sequestosome 1)
- RPL31 (ribosomal protein L31)
- RPL5 (ribosomal protein L5)
- HNRNPH1 (heterogeneous nuclear ribonucleoprotein H1)
- PSMA7 (proteasome 20S subunit alpha 7)
- RPL37 (ribosomal protein L37)
- FN1 (fibronectin 1)
- RPL28 (ribosomal protein L28)
- RPL11 (ribosomal protein L11)
- HMGA1 (high mobility group AT-hook 1)
- MKI67 (marker of proliferation Ki-67)
- ASPM (assembly factor for spindle microtubules)
- MAP1B (microtubule associated protein 1B)
- HSPD1 (heat shock protein family D (Hsp60) member 1)
- LOC112694756 (uncharaterized LOC112694756)
- ACTG1 (actin gamma 1)
- PPDPF (pancreatic progenitor cell differentiation and proliferation factor)
- RPL35 (ribosomal protein L35)
- EIF4A1 (eukaryotic translation initiation factor 4A1)
- GNAS (GNAS complex locus)
- BASP1 (brain abundant membrane attached signal protein 1)
- KRT7 (keratin 7)
- DNAJA1 (DnaJ heat shock protein family (Hsp40) member A1)
- RPS24 (ribosomal protein S24)
- VDAC1 (voltage dependent anion channel 1)
- LMNA (lamin A/C)
- CTSD (cathepsin D)
- S100A11 (S100 calcium binding protein A11)
- RPL34 (ribosomal protein L34)
- RPL36 (ribosomal protein L36)
- SLC38A2 (solute carrier family 38 member 2)
- TPM1 (tropomyosin 1)
- RPL27A (ribosomal protein L27a)
- PRRC2C (proline rich coiled-coil 2C)
- YBX1 (Y-box binding protein 1)
- NOL7 (nucleolar protein 7)
- CD44 (CD44 molecule (IN blood group))
- YWHAZ (tyrosine 3-monooxygenase/tryptophan 5-monooxygenase activation protein zeta)
- RPL7A (ribosomal protein L7a)
- CBX3 (chromobox 3)
- ATP5F1E (ATP synthase F1 subunit epsilon)
